Organism: Homo sapiens
Source: Harmonizome dataset Carcinogenome Chemical Perturbation Carcinogenicity Signatures
Set type: small molecule perturbation
Association: gene-small molecule perturbation associations by differential expression of gene following small molecule perturbation
Measurement: gene expression by L1000 assay

Increased expression (13):
- MSRA (methionine sulfoxide reductase A)
- WIF1 (Wnt inhibitory factor 1)
- PPARG (peroxisome proliferator activated receptor gamma)
- AGR2 (anterior gradient 2, protein disulphide isomerase family member)
- CCP110 (centriolar coiled-coil protein 110)
- GPER1 (G protein-coupled estrogen receptor 1)
- SPRED2 (sprouty related EVH1 domain containing 2)
- EDEM1 (ER degradation enhancing alpha-mannosidase like protein 1)
- SNAP25 (synaptosome associated protein 25)
- ACAA1 (acetyl-CoA acyltransferase 1)
- TGFBR2 (transforming growth factor beta receptor 2)
- EIF4EBP1 (eukaryotic translation initiation factor 4E binding protein 1)
- STAT3 (signal transducer and activator of transcription 3)

Decreased expression (8):
TIMM9 NLRP4 PCCB TUBB6 G3BP1 IPO13 LILRB1 SOCS4

Gene list: CRCGN015_MCF10A.WT.HP_24H:I05
monoethylhexylphthalate 33.66 um perturbation at 24 h in MCF10A.WT.HP (Carcinogenome)
